Organism: Homo sapiens
Source: Harmonizome dataset LINCS L1000 CMAP Signatures of Differentially Expressed Genes for Small Molecules
Set type: small molecule perturbation
Association: gene-small molecule associations by differential expression of gene following small molecule perturbation
Measurement: gene expression by L1000 assay

Increased expression (143):
- 1060P11.3
- ABCC3 (ATP binding cassette subfamily C member 3)
- ACAA1 (acetyl-CoA acyltransferase 1)
- ACP3 (acid phosphatase 3)
- ACSL3 (acyl-CoA synthetase long chain family member 3)
- AKR1B10 (aldo-keto reductase family 1 member B10)
- AKR1C1 (aldo-keto reductase family 1 member C1)
- AKR1C2 (aldo-keto reductase family 1 member C2)
- ALDH1A3 (aldehyde dehydrogenase 1 family member A3)
- ALDH3A1 (aldehyde dehydrogenase 3 family member A1)
- ANXA3 (annexin A3)
- APLP2 (amyloid beta precursor like protein 2)
- APOD (apolipoprotein D)
- AQP3 (aquaporin 3 (Gill blood group))
- AREG (amphiregulin)
- ARG2 (arginase 2)
- ARL4C (ARF like GTPase 4C)
- ATF3 (activating transcription factor 3)
- ATP1B1 (ATPase Na+/K+ transporting subunit beta 1)
- ATP2B1 (ATPase plasma membrane Ca2+ transporting 1)
- AZGP1 (alpha-2-glycoprotein 1, zinc-binding)
- BASP1 (brain abundant membrane attached signal protein 1)
- BMP7 (bone morphogenetic protein 7)
- BTG1 (BTG anti-proliferation factor 1)
- BTG2 (BTG anti-proliferation factor 2)
- CAV2 (caveolin 2)
- CCL5 (C-C motif chemokine ligand 5)
- CCND2 (cyclin D2)
- CDKN1A (cyclin dependent kinase inhibitor 1A)
- CEACAM6 (CEA cell adhesion molecule 6)
- CEMIP2 (cell migration inducing hyaluronidase 2)
- CES1 (carboxylesterase 1)
- CFD (complement factor D)
- CKB (creatine kinase B)
- CKM (creatine kinase, M-type)
- CLCA2 (chloride channel accessory 2)
- COL15A1 (collagen type XV alpha 1 chain)
- COL4A5 (collagen type IV alpha 5 chain)
- CRISPLD2 (cysteine rich secretory protein LCCL domain containing 2)
- CSF2RB (colony stimulating factor 2 receptor subunit beta)
- CST3 (cystatin C)
- CXCL11 (C-X-C motif chemokine ligand 11)
- CXCL9 (C-X-C motif chemokine ligand 9)
- CYP1A1 (cytochrome P450 family 1 subfamily A member 1)
- CYP1B1 (cytochrome P450 family 1 subfamily B member 1)
- DACH1 (dachshund family transcription factor 1)
- DKK1 (dickkopf Wnt signaling pathway inhibitor 1)
- DKK3 (dickkopf Wnt signaling pathway inhibitor 3)
- DMXL2 (Dmx like 2)
- DRAM1 (DNA damage regulated autophagy modulator 1)
- DSP (desmoplakin)
- DST (dystonin)
- DUSP1 (dual specificity phosphatase 1)
- DUSP4 (dual specificity phosphatase 4)
- DUSP5 (dual specificity phosphatase 5)
- EFNB2 (ephrin B2)
- EPAS1 (endothelial PAS domain protein 1)
- EPHA2 (EPH receptor A2)
- ERBB2 (erb-b2 receptor tyrosine kinase 2)
- FHOD3 (formin homology 2 domain containing 3)
- FLRT3 (fibronectin leucine rich transmembrane protein 3)
- FOSL1 (FOS like 1, AP-1 transcription factor subunit)
- G0S2 (G0/G1 switch 2)
- GADD45A (growth arrest and DNA damage inducible alpha)
- GATA2 (GATA binding protein 2)
- GATA6 (GATA binding protein 6)
- GM2A (ganglioside GM2 activator)
- GPR87 (G protein-coupled receptor 87)
- GPX2 (glutathione peroxidase 2)
- GRN (granulin precursor)
- GSN (gelsolin)
- GSTA1 (glutathione S-transferase alpha 1)
- GSTM3 (glutathione S-transferase mu 3)
- GULP1 (GULP PTB domain containing engulfment adaptor 1)
- HBB (hemoglobin subunit beta)
- HLA-DQA1 (major histocompatibility complex, class II, DQ alpha 1)
- HLA-DQB1 (major histocompatibility complex, class II, DQ beta 1)
- HMOX1 (heme oxygenase 1)
- HOPX (HOP homeobox)
- HSPG2 (heparan sulfate proteoglycan 2)
- INHBB (inhibin subunit beta B)
- IRS2 (insulin receptor substrate 2)
- JAG1 (jagged canonical Notch ligand 1)
- JAG2 (jagged canonical Notch ligand 2)
- KIAA0232 (KIAA0232)
- KRT17 (keratin 17)
- KRT7 (keratin 7)
- LAMA3 (laminin subunit alpha 3)
- LAMB3 (laminin subunit beta 3)
- LCN2 (lipocalin 2)
- LRP10 (LDL receptor related protein 10)
- LRPAP1 (LDL receptor related protein associated protein 1)
- MAP1LC3B (microtubule associated protein 1 light chain 3 beta)
- MIR22HG (MIR22 host gene)
- MMP12 (matrix metallopeptidase 12)
- MSMB (microseminoprotein beta)
- MYO1B (myosin IB)
- MYO6 (myosin VI)
- NACC2 (NACC family member 2)
- NDRG1 (N-myc downstream regulated 1)
- NEB (nebulin)
- NFATC3 (nuclear factor of activated T cells 3)
- NR3C1 (nuclear receptor subfamily 3 group C member 1)
- NRCAM (neuronal cell adhesion molecule)
- PDGFA (platelet derived growth factor subunit A)
- PERP (p53 apoptosis effector related to PMP22)
- PINK1 (PTEN induced kinase 1)
- PLAU (plasminogen activator, urokinase)
- PLXNA1 (plexin A1)
- PRSS8 (serine protease 8)
- PSAP (prosaposin)
- PTPRE (protein tyrosine phosphatase receptor type E)
- RALB (RAS like proto-oncogene B)
- RAP1GAP (RAP1 GTPase activating protein)
- RNF128 (ring finger protein 128)
- RNF19B (ring finger protein 19B)
- RPS4Y1 (ribosomal protein S4 Y-linked 1)
- S100A7 (S100 calcium binding protein A7)
- S100A8 (S100 calcium binding protein A8)
- S100P (S100 calcium binding protein P)
- SAT1 (spermidine/spermine N1-acetyltransferase 1)
- SC5D (sterol-C5-desaturase)
- SERPINB5 (serpin family B member 5)
- SESN1 (sestrin 1)
- SIK1 (salt inducible kinase 1)
- SLC6A8 (solute carrier family 6 member 8)
- SOX9 (SRY-box transcription factor 9)
- STAT1 (signal transducer and activator of transcription 1)
- STC1 (stanniocalcin 1)
- STOM (stomatin)
- TBX3 (T-box transcription factor 3)
- TFAP2A (transcription factor AP-2 alpha)
- TGFA (transforming growth factor alpha)
- TIGAR (TP53 induced glycolysis regulatory phosphatase)
- TIPARP (TCDD inducible poly(ADP-ribose) polymerase)
- TM4SF20 (transmembrane 4 L six family member 20)
- TRIM29 (tripartite motif containing 29)
- TUBB2A (tubulin beta 2A class IIa)
- TUFT1 (tuftelin 1)
- TXNIP (thioredoxin interacting protein)
- TXNRD1 (thioredoxin reductase 1)
- YPEL5 (yippee like 5)
- ZMAT3 (zinc finger matrin-type 3)

Decreased expression (156):
HMGB2, PRC1, KIF14, NEK2, CENPU, PIMREG, NET1, MELK, TIMELESS, PAICS, TK1, PBK, ICAM3, RFC3, ZWINT, TPX2, ZWILCH, NVL, PLK1, NPM3, GINS1, SDC2, NME1, CENPA, CENPN,
DNMT3B, SPON1, JCHAIN, MTERF3, TSPAN13, TMT1A, KIF4A, EIF5A, UBE2S, PTTG1, UGCG, H4C3, HMMR, PROM1, POLE2, TTK, MTHFD1, CKS2, TUBB, VRK1, NPM1, MRPL12, CDKN3, MYBL2, MRPL15,
ESD, RPA3, BUB1, SPC25, MIS18A, TFPI2, MCM5, STMN1, HMG20B, IPO7, CCNF, PCLAF, BIRC5, CEP55, RACGAP1, CA12, MYH10, GABPB1, PHGDH, SERPINA6, POLG2, PRIM1, CKS1B, IMPDH2, AKAP7,
FCGBP, LSM4, RFC2, ADSL, KIF2C, ADISSP, CHEK2, KIFC1, LSM5, FABP5, ESR1, RNASEH2A, PSMG1, TACC3, MCTS1, SELENOW, FOXM1, NCAPH, TNFAIP6, SNRPD1, PXMP2, PIGB, TCF4, CCNA2, GTSE1,
XBP1, TMEM97, CDKN2C, CCNB2, GGCT, GINS2, ARHGDIA, LMNB1, RFC4, KIF20A, ASPM, LSM2, DTL, TIPIN, RMND1, CENPF, LOC100505650, TRIP13, CDCA3, MCM2, MKI67, HSPD1, FEN1, RRM1, LAGE3,
NOLC1, PSPH, PARP2, KIF15, SUMO3, TMEM126B, TOP2A, CSE1L, GUCY1A1, TMEM109, SUV39H1, EPRS1, DCK, CD200, CXCL12, NUP107, CDC20, PLSCR4, CDK1, DLGAP5, UBE2C, SPAG5, TIMM9, BARD1, KPNA2,
AURKA, SLC39A8, POLR1E, MAD2L1, HPRT1, TRA2B

Gene list: BRD-K18724229_-666_MCF7_24.0_h_10.0_um
